FXYD5
Homo sapiens, CM4AI KOLF21J CRISPRi Gene Perturbation Atlas, Harmonizome

Up-regulated genes (276):
TLR6 CFAP73 GTF2A1 RAPSN ATM G2E3 TMEM42 KCNA1 LRTM3 HPSE DCAF7 SLFN11 PCDHGA11 LY9 GPR34 DNASE2B OR6B1 DMRTC1B CEP295NL SNTN MCFD2 TTLL13 HSPB9 ZNF726 TFPI
HEPACAM THEMIS NCMAP EPHA7 GABRR1 SLC4A1 ZDHHC16 NDP MICOS10 GAD2 MCUB SNX5 SERPINA11 ZC3H12D SUPT20H P2RX6 ETHE1 GAS2L2 SIX3 OR5V1 LRIT3 HNRNPDL SCO1 PSIP1 CMTM8
TBC1D26 LGALS4 ROBO4 C8orf58 GGT5 TRIM75 ENTHD1 TAPBPL METTL26 SBK2 MYCBP2 KASH5 THAP3 SLC39A10 ZC3H18 SPINK4 PNMA5 TMEM52B HIP1 MSMO1 CABP7 USH1G ACSM4 PKP1 AIRIM
ASIC4 SPPL2A COPE PRELP CCR4 CBLIF OR51I2 GLYATL1B MUC22 STMND1 PPP1R3A LOC124909439 SPAG8 FGF16 PCDHAC2 FBXL12 SAMM50 RAD51AP1 IFNE NYAP2 GPM6B GNB1L GLOD5 BMP8B B3GNT6
PCDHGB2 CTXND1 OTOP3 PCF11 WFDC9 FKBP4 MROH5 SCGN TAT FNDC4 LRRC3 PPBP FZD1 UTP6 MTMR11 PTGER2 NMBR FAM90A11 CXCR3 AMER3 LSM3 TBX22 C2CD4A SSB GPX5
CYP2C9 AURKB C2orf72 PDZRN4 MRPS27 COL6A5 BTBD16 COMP ABCA8 SFTPC TCF7 TAS2R3 GNRH1 NLRP3 PECAM1 CELA3A SDF4 MRPS26 RPS14 GP1BA CHADL GPR52 SNX12 OR2A25 RSRP1
ZFYVE21 TUBB1 THEM5 C6 SMO ZNF852 ELAVL2 OR10A6 CTSE NIM1K DRICH1 ANXA1 MS4A12 CLRN1 DMTN IFIT1B SUMO4 SLC6A17 CYP2F1 CPA2 ACTG1 SPMIP11 SNRNP70 PRLH ACP4
EXOC3L1 CRYBB2 TIGD3 CSAG3 MAGEA11 TMPPE GSTT2B TMEM176B AJM1 DEFB106B ADTRP KIF26A LRCOL1 CACTIN MTAP ABCG5 SOX30 TLE4 XKR3 SOSTDC1 THSD1 TWIST1 ACVRL1 HDDC3 CALB2
IL36R PATE4 TMED10 RASAL3 GATA6 CD8B VPS26A CD6 OCM2 ZBED3 PDS5B KLHL41 BSX IRX4 HBA1 ACSM5 NXNL1 MYBPC3 CHEK2 EIF6 C2orf76 PKHD1L1 COLQ NHLRC1 SFTPB
SCGB1A1 PLGLB1 PPFIBP2 OXGR1 CBS ANXA13 NOX3 NOTCH2NLR CLEC18C RIMOC1 CRYGB CYTH4 SNRPB2 GCGR BRD8 PPEF2 TLX2 RSPH4A STX7 ITGB7 UBA7 NUTM2B TMPRSS11B CIMIP6 BATF
GALR2 CLEC4D MS4A18 CCN1 TRIML1 VTCN1 MYO7B MPC1 C1orf141 ADAT3 ZNF625 SYT9 H2BC1 GP2 EMG1 VCX3B TBPL2 CARD9 GPR21 RAB11FIP3 C8orf74 SLC26A9 SPATA2 LGALS1 ABCD2
CAT
